Gene list: BC-07-FZ32_1uM
Species: Homo sapiens
Database: Harmonizome dataset NIBR DRUG-seq U2OS MoA Box Gene Expression Profiles
Description: Dose=1uM, PF-573228, Inhibitor of fibronectin-directed migration;Co-Inducer of apoptosis in pancreatic cancer;FAK inhbitor targeting PTK2 (Novartis, 11612883)
Link: https://pubchem.ncbi.nlm.nih.gov/compound/11612883
Set type: drug perturbation
Association: gene-drug perturbation associations by differential expression of gene following drug perturbation
Measurement: gene expression by RNA-seq

Increased expression (3):
VAPA, CLPTM1L, MRPL36

Decreased expression (5):
DDX18 CALB2 UBFD1 TRIM65 USP30
